Organism: Homo sapiens
Source: Enrichr library Proteomics Drug Atlas 2023
Set type: proteins whose abundance changes after treatment with a compound
Resource: https://www.nature.com/articles/s41587-022-01539-0

Up-regulated or higher (147):
ABCC9 ABHD17C ADGRA3 ADGRF1 AKIRIN2 ALG5 AMMECR1L ARHGAP44 ARID1B ARID5B ASB8 AUNIP B4GALNT1 BOK BTBD7 C1D CCDC18 CCNF CCNQ CDK14 CEP68 CLSPN CNST CNTLN COA4
CORO2A CTTNBP2 DCLRE1C DGKE DGKH DMD DNAH5 DYSF EIF4EBP1 ENDOV ENTPD2 F3 FAM3A FBXL3 FEM1C FKBP7 FOXJ2 FZD2 GEMIN6 GPANK1 GPN3 GSKIP HAUS7 HCFC2 HDAC7
HYLS1 IFIH1 IFIT1 IFNAR1 INVS IQCB1 ITGB3BP KBTBD6 KLHL5 KMT2B KPTN LIPE LIPT1 LRFN4 LRP5 LUC7L2 MAGEF1 MCM10 MCM8 MED22 MIIP MYC MYO15B NPHP3 NRP1
NUCKS1 OTX1 PIGH PISD PITX1 PLEKHG4 POLH POLQ POLR2I PPP1R15B PPTC7 PRKCQ PRXL2C PTS PTTG1 PXK R3HDM4 RASSF3 RHOC RNF111 RNF138 RNF17 RPL12 RPL31 RPL36A
RPL6 RPS23 RPS27A RPUSD4 SBNO2 SCARA3 SEMA6B SHANK2 SLC71A2 SLC7A6 SLCO4A1 SPOPL SPTA1 STK33 SUCLG2 SYNGAP1 TADA2A TBC1D31 TFR2 THAP1 TIMM8A TIMM8B TINAGL1 TMEM14C TMEM222
TMOD1 TOMM5 TP73 TPGS1 TRIM62 TSKU TTLL4 TUBD1 UBN2 UNC80 USP33 ZFP37 ZIC2 ZNF317 ZNF335 ZNF337 ZNF414 ZNF451 ZNF503 ZNF646 ZNF664 ZNF768

Down-regulated or lower (147):
- ABCB4 (ATP binding cassette subfamily B member 4)
- ACTBL2 (actin beta like 2)
- ADCK5 (aarF domain containing kinase 5)
- ANTXR2 (ANTXR cell adhesion molecule 2)
- ARSD (arylsulfatase D)
- ARSK (arylsulfatase family member K)
- ASB7 (ankyrin repeat and SOCS box containing 7)
- ASTE1 (asteroid structure-specific endonuclease 1)
- ATP13A2 (ATPase cation transporting 13A2)
- ATP6V1F (ATPase H+ transporting V1 subunit F)
- AZGP1 (alpha-2-glycoprotein 1, zinc-binding)
- BAG4 (BAG cochaperone 4)
- BAIAP3 (BAI1 associated protein 3)
- BAK1 (BCL2 antagonist/killer 1)
- BCOR (BCL6 corepressor)
- C1QTNF3 (C1q and TNF related 3)
- CBLB (Cbl proto-oncogene B)
- CBR3 (carbonyl reductase 3)
- CCDC158 (coiled-coil domain containing 158)
- CCN3 (cellular communication network factor 3)
- CDC42EP3 (CDC42 effector protein 3)
- CES2 (carboxylesterase 2)
- CHST15 (carbohydrate sulfotransferase 15)
- CIB1 (calcium and integrin binding 1)
- CIC (capicua transcriptional repressor)
- CLIC3 (CLIC family member 3)
- CLSTN3 (calsyntenin 3)
- CMC1 (C-X9-C motif containing 1)
- CMIP (c-Maf inducing protein)
- COL17A1 (collagen type XVII alpha 1 chain)
- CYP1A1 (cytochrome P450 family 1 subfamily A member 1)
- DNAH9 (dynein axonemal heavy chain 9)
- DNM1 (dynamin 1)
- DTNA (dystrobrevin alpha)
- DUS4L (dihydrouridine synthase 4 like)
- ECM1 (extracellular matrix protein 1)
- EMB (embigin)
- ENO1 (enolase 1)
- ENPP5 (ectonucleotide pyrophosphatase/phosphodiesterase family member 5)
- FAM221A (family with sequence similarity 221 member A)
- FBXL20 (F-box and leucine rich repeat protein 20)
- FGFBP1 (fibroblast growth factor binding protein 1)
- FTH1 (ferritin heavy chain 1)
- FYRD1 (FYRN and FYRC domains INO80 complex interactor 1)
- GAS2L1 (growth arrest specific 2 like 1)
- GLRX (glutaredoxin)
- GNPTAB (N-acetylglucosamine-1-phosphate transferase subunits alpha and beta)
- GON7 (GON7 subunit of KEOPS complex)
- GPATCH2L (G-patch domain containing 2 like)
- GRHL1 (grainyhead like transcription factor 1)
- HMCN1 (hemicentin 1)
- HYAL2 (hyaluronidase 2)
- IER5L (immediate early response 5 like)
- IGSF8 (immunoglobulin superfamily member 8)
- IRF2 (interferon regulatory factor 2)
- ISL2 (ISL LIM homeobox 2)
- JARID2 (jumonji and AT-rich interaction domain containing 2)
- JUN (Jun proto-oncogene, AP-1 transcription factor subunit)
- KCTD21 (potassium channel tetramerization domain containing 21)
- KDF1 (keratinocyte differentiation factor 1)
- KLHL15 (kelch like family member 15)
- LAMTOR4 (late endosomal/lysosomal adaptor, MAPK and MTOR activator 4)
- LDHD (lactate dehydrogenase D)
- LPIN1 (lipin 1)
- LRFN3 (leucine rich repeat and fibronectin type III domain containing 3)
- LYRM1 (LYR motif containing 1)
- LYSMD3 (LysM domain containing 3)
- LYST (lysosomal trafficking regulator)
- MARCKS (myristoylated alanine rich protein kinase C substrate)
- MDP1 (magnesium dependent phosphatase 1)
- MED18 (mediator complex subunit 18)
- MIEF1 (mitochondrial elongation factor 1)
- MSX1 (msh homeobox 1)
- MT1X (metallothionein 1X)
- MTHFSD (methenyltetrahydrofolate synthetase domain containing)
- MUC16 (mucin 16, cell surface associated)
- MXRA7 (matrix remodeling associated 7)
- MYO18B (myosin XVIIIB)
- NDUFA11 (NADH:ubiquinone oxidoreductase subunit A11)
- NEDD8 (NEDD8 ubiquitin like modifier)
- NGFR (nerve growth factor receptor)
- NPHP4 (nephrocystin 4)
- NQO2 (N-ribosyldihydronicotinamide:quinone dehydrogenase 2)
- NR1D2 (nuclear receptor subfamily 1 group D member 2)
- NRBF2 (nuclear receptor binding factor 2)
- NUDT7 (nudix hydrolase 7)
- OASL (2'-5'-oligoadenylate synthetase like)
- OTUD5 (OTU deubiquitinase 5)
- PGPEP1 (pyroglutamyl-peptidase I)
- PIWIL2 (piwi like RNA-mediated gene silencing 2)
- PLCB4 (phospholipase C beta 4)
- PLEKHB1 (pleckstrin homology domain containing B1)
- PML (PML nuclear body scaffold)
- PPP1R12B (protein phosphatase 1 regulatory subunit 12B)
- PSIP1 (PC4 and SRSF1 interacting protein 1)
- RABAC1 (Rab acceptor 1)
- RBKS (ribokinase)
- RBX1 (ring-box 1)
- RCE1 (Ras converting CAAX endopeptidase 1)
- REPS2 (RALBP1 associated Eps domain containing 2)
- RGPD8 (RANBP2 like and GRIP domain containing 8)
- RNF135 (ring finger protein 135)
- RUNX2 (RUNX family transcription factor 2)
- S100A2 (S100 calcium binding protein A2)
- SELENOT (selenoprotein T)
- SERAC1 (serine active site containing 1)
- SERINC1 (serine incorporator 1)
- SGMS2 (sphingomyelin synthase 2)
- SIPA1L2 (signal induced proliferation associated 1 like 2)
- SLC67A1 (solute carrier family 67 member 1)
- SNX21 (sorting nexin family member 21)
- SNX33 (sorting nexin 33)
- SRXN1 (sulfiredoxin 1)
- STARD3NL (STARD3 N-terminal like)
- STK16 (serine/threonine kinase 16)
- SYK (spleen associated tyrosine kinase)
- TADA2B (transcriptional adaptor 2B)
- TANK (TRAF family member associated NFKB activator)
- TBC1D32 (TBC1 domain family member 32)
- TECPR1 (tectonin beta-propeller repeat containing 1)
- TEP1 (telomerase associated protein 1)
- TM7SF3 (transmembrane 7 superfamily member 3)
- TMEM129 (transmembrane protein 129, E3 ubiquitin ligase)
- TMEM177 (transmembrane protein 177)
- TMEM179B (transmembrane protein 179B)
- TMEM64 (transmembrane protein 64)
- TMEM94 (transmembrane protein 94)
- TNFRSF10D (TNF receptor superfamily member 10d)
- TNFRSF21 (TNF receptor superfamily member 21)
- TNFSF9 (TNF superfamily member 9)
- TNNC2 (troponin C2, fast skeletal type)
- TP53 (tumor protein p53)
- TPM4 (tropomyosin 4)
- TRAM2 (translocation associated membrane protein 2)
- TSPAN15 (tetraspanin 15)
- TSPAN9 (tetraspanin 9)
- UPF3A (UPF3A regulator of nonsense mediated mRNA decay)
- USP19 (ubiquitin specific peptidase 19)
- XRCC2 (X-ray repair cross complementing 2)
- ZCCHC24 (zinc finger CCHC-type containing 24)
- ZDBF2 (zinc finger DBF-type containing 2)
- ZNF700 (zinc finger protein 700)
- ZNF749 (zinc finger protein 749)
- ZNF771 (zinc finger protein 771)
- ZNF865 (zinc finger protein 865)
- ZSCAN21 (zinc finger and SCAN domain containing 21)
- ZZZ3 (zinc finger ZZ-type containing 3)

Gene list: Moxonidine
